Organism: Rattus norvegicus
Source: Enrichr library TG GATES 2020
Set type: genes differentially expressed in rat or human cells and tissues after a compound
Resource: https://toxico.nibiohn.go.jp/english/

Genes (673):
Abcc2, Abcc4, Abcg5, Abcg8, Abhd10, Abhd13, Abhd5, Ablim1, Acaca, Acacb, Ackr3, Ackr4, Acmsd, Aco2, Acot12, Acsl1, Acsl3, Actc1, Actg1, Actn1, Adamts7, Adap2, Adh1c, Adh4, Adipor2,
Adra1b, Afap1l1, Ahctf1, Ahsp, Akap12, Akap5, Akap8l, Alad, Alas2, Alox15, Amacr, Amigo3, Angpt2, Angptl2, Angptl6, Anks4b, Aopep, Ap1s2, Ap1s3, Apbb3, Api5, Apoa5, Aqp8, Por, Arhgap42,
Arhgef37, Arid4b, Asl, Asns, Aspg, Asph, Atosa, Atp1b1, Atpaf1, Atrn, Azin1, B3glct, Bcar3, Bcl2l11, Bcl6b, Bdh1, Birc5, Bkgd, Bloc1s2, Bmf, Bnip3, Borcs7, C10h17orf58, C11h21orf91, C1h11orf24,
C1h19orf12, C2cd2, C4h2orf68, C5l1, Ca2, Capn5, Carhsp1, Cars1, Ccar1, Ccdc120, Ccnb1, Ccnb2, Ccnd1, Ccnd2, Ccng1, Ccnyl1, Cct8, Cd24, Cdc25b, Cdc50b, Cdk14, Cdkl5, Cers6, Cgnl1, Chac2,
Chka, Chmp1b, Chmp4c, Cimap1b, Cirbp, Cldn10, Cldn25, Clk4, Clmb, Cln5, Cnn3, Coa3, Col13a1, Coq10a, Cpap, Cptp, Crebbp, Crebrf, Crebzf, CRXOS, Crybg2, Cryl1, Ctps1, Ctsl, Cux2,
Cxcl1, Cxcl12, Cyb561, Cyp2f4, Cyp2j10, Cyp2j3, Cyp4b1, Cyp8b1, Dbp, Dcaf6, Ddah1, Ddhd2, Ddx17, Ddx60, Deptor, Dhrs3, Dio1, Dipk1c, Dlg3, Dlgap1, Dnase1l3, Dph6, Dpm1, Dstl1, Edem1,
Eef1akmt2, Eef2k, Efna5, Eif1ad, Eif4e3, Eif4ebp1, Elmo3, Elovl2, Emc9, Emid1, Eml4, Eny2, Eola1, Epb41, Epb41l1, Ephx2, Esm1, Etfrf1, Extl1, Faap20, Fabp12, Fabp5, Fads1, Fads2, Fam110a,
Fam167b, Fam171b, Fam89a, Fbxl6, Fbxw8, Fchsd2, Fdft1, Fhl1, Fhl2, Flad1, Flcn, Flii, Flna, Fmo2, Fn3k, Fndc3b, Frzb, Fyb1, Fzd4, G0s2, Gadd45a, Gadd45b, Gadl1, Galm, Galnt1,
Gbp2, Gbp7, Gclc, Gclm, Gfra3, Gkap1, Glyat, Glyatl2, Gmppb, Gnat1, Golm1, Got1, Gpatch8, Gpbp1, Gpcpd1, Gpd1l, Gprc5c, Grb10, Grb7, Grpel2, Grtp1, Gsap, Gskip, Gss, Gstt2,
Gucd1, Gucy1b2, Gys2, Hacd3, Hagh, Hao2, Hdac11, Hdc, Hes6, Hlcs, Hmmr, Hmox1, Hnrnpa2b1, Hnrnpdl, Hnrnpu, Homer1, Hpgds, Hsd17b2, Hsd17b6, Hsdl2, Hspa13, Hspb1, Hyal2, Hycc2, Id1,
Idi1, Ier3, Ifgga2l1, Ifi35, Ifit1, Ift25, Igf2bp3, Igfals, Igsf10, Il1r1, Il1rn, Irak1bp1, Irak3, Irf2bp2, Islr, Itga6, Itgav, Itgb1bp2, Itgb5, Itpr1, Ivns1abp, Jam2, Jarid2, Junb, Kcnj8,
Kctd6, Khdrbs3, Kif20b, Kif21a, Klf12, Klf15, Klf2, Klf4, Klhl24, Klhl7, Knstrn, Lbhd2, Lclat1, Lcp1, Ldlrad4, Lenep, Lgals3, Lgals8, Lgals9, Lgalsl, Lgr4, Lhfpl2, Lig3, Lims2, Lin7a,
Lmcd1, Lmnb1, Lmo7, LOC100910424, LOC100910973, LOC100912167, LOC100912602, LOC102546432, LOC102546572, LOC102546992, LOC102547700, LOC102549726, LOC102550246, LOC102554026, LOC102557498, Lonp2, Lpar6, Lpin2, Lrat, Lrrn3, Lsr, Lum, Lurap1l, Lyst, Lzts3,
Mab21l2, Mamdc2, Man1a2, Manba, Map3k12, Mars1, Mbnl3, Mcm8, Mcpt1, Mcts2, Mdfic, Mdh1, Me1, Meox2, Mest, Mgat2, Micu2, Minpp1, Mknk2, Mks1, Mllt10, Mmd, Mmd2, Mmp14, Mmp24,
Mnd1, Mphosph10, Mrps33, E2f2, Mta1, Mtmr7, Myl9, Myo18a, Myo1b, Myo7a, Myo7b, Myzap, N4bp2l1, Nap1l1, Nap1l5, Nat8, Nat8f4, Nat8f5, Ncald, Nck2, Ndc1, Ndel1, Ndufaf4, Nectin1, Nectin2,
Negr1, Nek6, Nfat5, Nfe2, Nfib, Nfyb, Nkiras1, Nmnat3, Nnmt, Nox4, Slc66a2, Nr0b2, Nr1d2, Nr4a1, Nrep, Nrip1, Nsdhl, Nt5e, Nudcd1, Nudt4, Nup98, Oaf, Ogt, Olfml2b, Olfml3,
Olr59, Onecut2, Osbpl11, P2rx7, Pabpc1l2a, Pabpn1, Paox, Paqr7, Pard3, Parp1, Parp4, Pcbp4, Pcdh20, Pcsk6, Pdcl3, Pde8a, Pdhb, Pdk1, Pdp2, Per3, Pex19, Pgcka1, Pgrmc2, Phb2, Phgdh,
Phlda3, Phldb2, Phtf1, Phtf2, Pkdcc, Pkia, Pklr, Pkp4, Pla1a, Pla2g12a, Pla2r1, Plagl2, Plcd1, Plcxd2, Pld1, Plxna2, Plxnb2, Pmepa1, Podxl, Poglut3, Polr3g, Ppara, Ppfibp2, Ppif, Ppm1b,
Ppp1r26, Ppp1r3b, Ppp1r3d, Prelid2, Prelp, Prkar2a, Prkcb, Prlr, Procr, Prr5, Prtg, Prune2, Prxl2c, Psat1, Psd3, Psmd14, Psmd9, Pspc1, Psph, Pstk, Ptdss2, Ptger3, Ptpn21, Ptprf, Ptprr,
Pttg1, Qprt, Rab22a, Rabep1, Rad52, Ralgps2, Ramp2, Rarres1, Rbm38, Rbm39, Rbm48, Rbm5, Rbmxl1, Rbp7, Rcan2, Rdx, Reep1, Reep5, Rem2, Reps2, Retreg1, RGD1559600, Rgl1, Rhbdf1, Rhd,
Rhobtb1, Rhoh, Rin2, Ripply1, Rnase4, Rnf138, Rnf141, Rnf170, Rnf39, Rnls, Rpa1, Rpusd4, Rrp12, Rsad2, Rtl6, Rtn4rl1, S1pr3, Scarb1, Scly, Sds, Sdsl, Sec23b, Senp7, Serpinb6b, Serpinb9,
Setd5, Sfmbt2, Sfpq, Sfxn5, Sh2d4a, Sh3bp5, Sh3kbp1, Shank2, Shisa3, Siah2, Siral2, Slc13a4, Slc13a5, Slc16a10, Slc16a12, Slc17a2, Slc17a3, Slc19a2, Slc22a23, Slc22a30, Slc22a8, Slc25a23, Slc25a44, Slc29a1, Slc2a5,
Slc35b4, Slc35e4, Slc41a3, Slc46a3, Slc4a1, Slc6a13, Slc6a6, Slc6a9, Slc7a7, Slco2a1, Slfn3, Sltm, Smc6, Smim1, Snx16, Snx24, Snx33, Socs3, Sord, Sorl1, Sox17, Sox6, Spice1, Spink1, Sptan1,
Sptbn2, Sri, Srxn1, St3gal1, St3gal6, Stab1, Stac3, Stat3, Stim2, Sult1c2a, Sult1c3, Swsap1, Sys1, Tafa2, Tagln, Tbc1d14, Tbcel, Tbl1x, Tbl3, Tbrg4, Tc2n, Tcea3, Tcf7l1, Tcf7l2, Tecpr1,
Tent5a, Tent5c, Tfpi2, Tgfb1i1, Tgfb3, Tgfbi, Thbd, Thoc5, Timm10, Timm10b, Timm17a, Timm8a1, Timm9, Timp1, Tkfc, Tlcd4, Tle1, Tmcc2, Tmcc3, Tmco4, Tmem106b, Tmem120a, Tmem140, Tmem150a, Tmem218,
Tmem26, Tmem38b, Tmem64, Tnfaip2, Tnfaip8l1, Tnfrsf9, Tnk2, Tob2, Tom1l2, Tomm20, Tppp, Trib3, Trim24, Trub1, Tstd3, Ttc3, Tubb6, Tulp3, Tut4, Twf1, U2af1, Ube2g2, Ube2h, Ube2o, Ufl1,
Ugdh, Ugp2, Unc119, Vegfa, Vopp1, Wasf1, Wdpcp, Wfdc21, Wnt2, Wnt4, Wsb1, Xk, Xylb, Zbtb2, Zc3h11a, Zdhhc23, Zfhx3, Zfp207, Zfp317, Zfp467, ZFP750, Zhx2, Zswim6

Gene list: 9hr nifedipine
